Organism: Homo sapiens
Source: Harmonizome dataset Carcinogenome Chemical Perturbation Carcinogenicity Signatures
Set type: small molecule perturbation
Association: gene-small molecule perturbation associations by differential expression of gene following small molecule perturbation
Measurement: gene expression by L1000 assay

Increased expression (32):
MAMLD1, TXNRD1, UBQLN2, CHN1, MOK, HMOX1, CDPF1, PMM2, SFTPB, MLLT11, UFM1, TBPL1, CCP110, STIMATE, NOTCH1, PNKP, FOSL1, NUDT9, ABHD4, MYLK, INPP4B, MYC, RPS6KA1, ABCC5, KEAP1,
PRKCH, HSPA1A, SSBP2, IER3, NCOA3, TRIB3, KLHL21

Decreased expression (24):
CD320 LDHD ZNF586 TLCD3A CDC20 PSRC1 KDM3A SUPV3L1 TCEAL4 GNAS CCNB2 SCCPDH BPHL PCNA TLE1 FABP5 PCK2 HAAO ERBB2 HSPA8 ST6GALNAC2 ITFG1 YME1L1 STAMBP

Gene set: CRCGN014_HEPG2_3H:B16
caffeine 40.4 um perturbation at 3 h in HEPG2 (Carcinogenome)
